Organism: Homo sapiens
Source: Harmonizome dataset LINCS L1000 CMAP Signatures of Differentially Expressed Genes for Small Molecules
Set type: small molecule perturbation
Association: gene-small molecule associations by differential expression of gene following small molecule perturbation
Measurement: gene expression by L1000 assay

Increased expression (38):
- CDKN1A (cyclin dependent kinase inhibitor 1A)
- PLCB1 (phospholipase C beta 1)
- FHL1 (four and a half LIM domains 1)
- ARL6IP5 (ARF like GTPase 6 interacting protein 5)
- MMD (monocyte to macrophage differentiation associated)
- PTGS2 (prostaglandin-endoperoxide synthase 2)
- 1060P11.3
- ARL4C (ARF like GTPase 4C)
- SGK1 (serum/glucocorticoid regulated kinase 1)
- HBB (hemoglobin subunit beta)
- SRGN (serglycin)
- PF4 (platelet factor 4)
- CLGN (calmegin)
- SLC1A1 (solute carrier family 1 member 1)
- EPN2 (epsin 2)
- S100P (S100 calcium binding protein P)
- SLC2A3 (solute carrier family 2 member 3)
- IFI6 (interferon alpha inducible protein 6)
- KLF4 (KLF transcription factor 4)
- GLRX (glutaredoxin)
- TSPAN13 (tetraspanin 13)
- TMX4 (thioredoxin related transmembrane protein 4)
- LDOC1 (LDOC1 regulator of NFKB signaling)
- PHGDH (phosphoglycerate dehydrogenase)
- EIF2S3 (eukaryotic translation initiation factor 2 subunit gamma)
- PPBP (pro-platelet basic protein)
- CXCL8 (C-X-C motif chemokine ligand 8)
- OPN3 (opsin 3)
- ADD3 (adducin 3)
- GPX3 (glutathione peroxidase 3)
- SERPINE2 (serpin family E member 2)
- IL1B (interleukin 1 beta)
- CD55 (CD55 molecule (Cromer blood group))
- NRGN (neurogranin)
- SERPINB9 (serpin family B member 9)
- ENC1 (ectodermal-neural cortex 1)
- UBE2L6 (ubiquitin conjugating enzyme E2 L6)
- DUSP6 (dual specificity phosphatase 6)

Decreased expression (11):
CDC25A DDX3Y DLK1 EIF1AY GINS2 KDM5D LRRC15 LTF RPS4Y1 SMAD1 TIMM13

Gene list: BRD-K20000640_-666_PC3_24.0_h_10.0_um
